Organism: Homo sapiens
Source: Enrichr library LINCS L1000 Chem Pert
Set type: genes differentially expressed after treatment with a drug or compound
Resource: https://clue.io/

Up-regulated or higher (36):
- ABCE1 (ATP binding cassette subfamily E member 1)
- ANK1 (ankyrin 1)
- ATG13 (autophagy related 13)
- ATP6V0C (ATPase H+ transporting V0 subunit c)
- ATP6V0E1 (ATPase H+ transporting V0 subunit e1)
- BRD3OS (BRD3 opposite strand)
- CACNA1G (calcium voltage-gated channel subunit alpha1 G)
- CAND1 (cullin associated and neddylation dissociated 1)
- CNDP2 (carnosine dipeptidase 2)
- CRELD2 (CRELD disulfide isomerase 2)
- DBH (dopamine beta-hydroxylase)
- DHRS7 (dehydrogenase/reductase 7)
- DNAJB2 (DnaJ heat shock protein family (Hsp40) member B2)
- DYNC1LI2 (dynein cytoplasmic 1 light intermediate chain 2)
- GCLC (glutamate-cysteine ligase catalytic subunit)
- GPATCH1 (G-patch domain containing 1)
- GYG2 (glycogenin 2)
- HDGFL3 (HDGF like 3)
- HIF1A (hypoxia inducible factor 1 subunit alpha)
- HMBS (hydroxymethylbilane synthase)
- HSPA13 (heat shock protein family A (Hsp70) member 13)
- JAG2 (jagged canonical Notch ligand 2)
- KCND3 (potassium voltage-gated channel subfamily D member 3)
- KNG1 (kininogen 1)
- LAX1 (lymphocyte transmembrane adaptor 1)
- MAP2K2 (mitogen-activated protein kinase kinase 2)
- MAPK13 (mitogen-activated protein kinase 13)
- NFKBIB (NFKB inhibitor beta)
- NPTN (neuroplastin)
- NPTX1 (neuronal pentraxin 1)
- OGT (O-linked N-acetylglucosamine (GlcNAc) transferase)
- OR7C1 (olfactory receptor family 7 subfamily C member 1)
- PLPBP (pyridoxal phosphate binding protein)
- PRPF4 (pre-mRNA splicing tri-snRNP complex factor PRPF4)
- PTPN6 (protein tyrosine phosphatase non-receptor type 6)
- RELB (RELB proto-oncogene, NF-kB subunit)

Down-regulated or lower (34):
- G3BP1 (G3BP stress granule assembly factor 1)
- ESRRA (estrogen related receptor alpha)
- GDF3 (growth differentiation factor 3)
- PIK3CA (phosphatidylinositol-4,5-bisphosphate 3-kinase catalytic subunit alpha)
- ITGA8 (integrin subunit alpha 8)
- CPS1 (carbamoyl-phosphate synthase 1)
- CD79A (CD79a molecule)
- TSEN2 (tRNA splicing endonuclease subunit 2)
- DDX19A (DEAD-box helicase 19A)
- DCPS (decapping enzyme, scavenger)
- APC2 (APC regulator of Wnt signaling pathway 2)
- COCH (cochlin)
- ATP2B1 (ATPase plasma membrane Ca2+ transporting 1)
- CD6 (CD6 molecule)
- APOE (apolipoprotein E)
- GFAP (glial fibrillary acidic protein)
- CYP1A2 (cytochrome P450 family 1 subfamily A member 2)
- ALMS1 (ALMS1 centrosome and basal body associated protein)
- DMP1 (dentin matrix acidic phosphoprotein 1)
- NFE2L2 (NFE2 like bZIP transcription factor 2)
- FDFT1 (farnesyl-diphosphate farnesyltransferase 1)
- ASB4 (ankyrin repeat and SOCS box containing 4)
- TMEM258 (transmembrane protein 258)
- ATPAF2 (ATP synthase mitochondrial F1 complex assembly factor 2)
- AFF1 (ALF transcription elongation factor 1)
- RAB11B (RAB11B, member RAS oncogene family)
- APOBEC3B (apolipoprotein B mRNA editing enzyme catalytic subunit 3B)
- DENR (density regulated re-initiation and release factor)
- ATP9A (ATPase phospholipid transporting 9A)
- APOBEC3A (apolipoprotein B mRNA editing enzyme catalytic subunit 3A)
- ALDH7A1 (aldehyde dehydrogenase 7 family member A1)
- CDH2 (cadherin 2)
- CGREF1 (cell growth regulator with EF-hand domain 1)
- CEP135 (centrosomal protein 135)

Gene list: CPC013 ASC 24H-BRD-K51683034-10.0
